Organism: Homo sapiens
Source: Harmonizome dataset Tahoe Therapeutics Tahoe 100M Perturbation Atlas
Set type: drug perturbation
Association: gene-drug perturbation associations by differential expression of gene following drug perturbation
Measurement: gene expression by RNA-seq

Increased expression (100):
NEBL, ATP11A, HSPA8, ACTG1, SRRM2, PRRC2A, ZNF608, LOC112694756, STAT1, MLIP, CNN2, HELZ2, RCC1, XRCC5, EIF4H, SMC1A, WLS, RPL13A, TTC17, N4BP2L2, RPS3, UBAP2, UBR4, BRD2, EEF2,
TBL1X, BACH2, RRM2, RNASE12, GNPDA1, WNT2B, EPC2, AGO2, HUWE1, GSE1, BRD9, EIF4G3, SEMA3C, PLCG1, NID1, DCAF8, RPL37A, ANKRD36C, RPL35A, GPATCH2L, DENND1A, SRRT, RABL6, WDR1, DNAJB6,
PABPC1L, DDX5, FBXL7, RPL41, ADAM32, RBM28, GRIPAP1, AP2M1, HIRA, MSH4, PRPF40B, VCL, WDR27, CREB1, MARS1, MBTD1, PDZD8, IWS1, TBC1D22A, PSEN1, LRRC41, EXOC4, BDP1, ALMS1, TRIP12,
HGSNAT, LAMA5, ATG7, TENM2, KLHL29, DOCK3, ZSCAN5A, WDR33, ELFN1, NUP98, PMM2, DNAJC6, LARP1B, SMAD4, BOD1L1, ARHGAP39, TAF1, EMC10, TEAD4, SMAD6, MNT, STAU2, EIF3H, TMEM67, PPP1R10

Decreased expression (100):
GAPDH PTMA RBPJ CADM2 APBB2 ADGRG6 PABPC1 ZFP36L1 ERO1A ZNF292 LDHA TOX NPAS3 RPS6 EIF4A1 P4HA1 NAMPT SCD KDM3A CTNNA2 NCOR1 RPL28 TPD52 PGK1 ALDH7A1
QKI SLF1 SOX4 PIAS2 EGLN1 FMNL2 PHIP KMT2C SEMA3D CDH18 RLF DNAJC1 NUP58 HMGB1 PIK3C2A HSP90B1 KMT2E ARID4B HSP90AA1 SOX2 ARID2 RPS24 NUCKS1 HELZ RPL23
FAM162A CSDE1 PAN3 NFIA PDK3 WSB1 NAP1L1 UBA6 NR5A2 BBX GNAS PTK2 PARD3 UBC H1-0 RPS11 SETD5 RPS21 KIAA1958 TXNRD1 KDM5B EIF4G2 HACE1 USP34 PPP2R2A
PHLPP1 RAPGEF2 NPM1 HNRNPU ZNF638 TOP2A YWHAZ SEPTIN7 KDM2A GOLGA4 DHX15 EFNA5 GRID2 RNMT PCBP2 SBNO1 MAP1LC3B PDE8A OGA EGR1 RPL19 GBE1 PTBP2 SEC63 SSBP2

Gene list: Elagolix sodium_C-33 A
Elagolix sodium perturbation in C-33 A cell line (Tahoe Therapeutics)
